Organism: Homo sapiens
Source: Harmonizome dataset Carcinogenome Chemical Perturbation Carcinogenicity Signatures
Set type: small molecule perturbation
Association: gene-small molecule perturbation associations by differential expression of gene following small molecule perturbation
Measurement: gene expression by L1000 assay

Increased expression (22):
- HMOX1 (heme oxygenase 1)
- TSEN2 (tRNA splicing endonuclease subunit 2)
- AAMDC (adipogenesis associated Mth938 domain containing)
- KIF5C (kinesin family member 5C)
- GNA15 (G protein subunit alpha 15)
- NMRK2 (nicotinamide riboside kinase 2)
- CLNS1A (chloride nucleotide-sensitive channel 1A)
- TUBB4B (tubulin beta 4B class IVb)
- MOK (MOK protein kinase)
- CTNNAL1 (catenin alpha like 1)
- CASP6 (caspase 6)
- PKN1 (protein kinase N1)
- CGRRF1 (cell growth regulator with ring finger domain 1)
- SOD1 (superoxide dismutase 1)
- DCAF6 (DDB1 and CUL4 associated factor 6)
- F8 (coagulation factor VIII)
- PECR (peroxisomal trans-2-enoyl-CoA reductase)
- CD9 (CD9 molecule)
- EMSY (EMSY transcriptional repressor, BRCA2 interacting)
- UBA1 (ubiquitin like modifier activating enzyme 1)
- PCYOX1 (prenylcysteine oxidase 1)
- PSMB3 (proteasome 20S subunit beta 3)

Decreased expression (26):
- MSMO1 (methylsterol monooxygenase 1)
- TIMM9 (translocase of inner mitochondrial membrane 9)
- RNF167 (ring finger protein 167)
- HMGCS1 (3-hydroxy-3-methylglutaryl-CoA synthase 1)
- CIAPIN1 (cytokine induced apoptosis inhibitor 1)
- ATG3 (autophagy related 3)
- ZNHIT6 (zinc finger HIT-type containing 6)
- THAP11 (THAP domain containing 11)
- TOMM70 (translocase of outer mitochondrial membrane 70)
- TIMELESS (timeless circadian regulator)
- VNN2 (vanin 2)
- TRIB3 (tribbles pseudokinase 3)
- UBIAD1 (UbiA prenyltransferase domain containing 1)
- ANKRD55 (ankyrin repeat domain 55)
- CLCC1 (chloride channel CLIC like 1)
- CTLA4 (cytotoxic T-lymphocyte associated protein 4)
- B4GALNT1 (beta-1,4-N-acetyl-galactosaminyltransferase 1)
- IL21 (interleukin 21)
- HHEX (hematopoietically expressed homeobox)
- ZNF528 (zinc finger protein 528)
- SMAD9 (SMAD family member 9)
- PCDH17 (protocadherin 17)
- TWNK (twinkle mtDNA helicase)
- GRWD1 (glutamate rich WD repeat containing 1)
- MEFV (MEFV innate immunity regulator, pyrin)
- ZNF280A (zinc finger protein 280A)

Gene list: CRCGN017_MCF10A.TP53.M_24H:K06
glutaraldehyde 10.76 um perturbation at 24 h in MCF10A.TP53.M (Carcinogenome)
